CPC008 HCC515 6H-vu0410183-2-10.0
Homo sapiens, Enrichr library LINCS L1000 Chem Pert

Set type: genes differentially expressed after treatment with a drug or compound
Resource: https://clue.io/

Up-regulated or higher (128):
AAK1, AASS, ABCA4, ABCC4, ABCC6, ABCF2, ABLIM1, ACSL1, ACVR1, ADCY2, ADH1B, ADH5, AKT1, ANXA4, AP3D1, APC, APC2, APOO, ARHGAP19, ARHGAP22, ARHGEF3, ARHGEF6, ASIC2, ASPH, ASS1,
ATF4, ATP11A, ATP1A1, ATP2B1, BBIP1, BIRC2, BRAP, BRD4, BZW1, C11orf71, C19orf53, CCDC144A, CCDC59, CCNB2, CCR9, CD300A, CD40, CD44, CDKN2D, CEP76, CETN1, CGREF1, CHUK, COLGALT2, CPD,
CRYGA, CRYGB, CTRL, CUL9, CYLD, CYP3A43, DCAF11, DDB2, DGCR11, DHPS, DHRS12, DHRS7, DNTTIP2, EIF3M, EIF4B, EPM2A, EPS8L2, ERAL1, EXOSC9, FAIM, FBXL12, FCGR3B, FLJ42627, FOXG1, GADD45B,
GHR, GPATCH1, GRN, GSG1, GTF2H3, GTF3C2, H2BC8, HIGD1B, HLA-DRA, HLF, HOMER2, IFT122, IKBKB, JMJD7, JPT2, KCNN1, KIF2C, KIR2DS5, KLHL21, MPC2, MTERF3, NKAPD1, NOS3, NOSIP, PAX4,
PLCE1, PLS1, PLXNA1, PNMA2, POLR1HASP, PPIL2, PPP1R7, PRCP, PSMB8, RAP1GAP, RHOV, SGF29, SIRT3, STIMATE, TANK, TCP11L1, TLCD3A, TLR5, TRIM13, UGT8, UTP14A, ZC3H7B, ZNF839, ZNF84, ZNHIT1,
ZP2, ZZEF1, ZZZ3

Down-regulated or lower (59):
- ABCC6 (ATP binding cassette subfamily C member 6)
- ACOX1 (acyl-CoA oxidase 1)
- ADRA1A (adrenoceptor alpha 1A)
- API5 (apoptosis inhibitor 5)
- ATP2B2 (ATPase plasma membrane Ca2+ transporting 2)
- ATRAID (all-trans retinoic acid induced differentiation factor)
- ATRX (ATRX chromatin remodeler)
- BLMH (bleomycin hydrolase)
- C6orf62 (chromosome 6 open reading frame 62)
- CDC42 (cell division cycle 42)
- CHIC2 (cysteine rich hydrophobic domain 2)
- CMAS (cytidine monophosphate N-acetylneuraminic acid synthetase)
- COX7A2 (cytochrome c oxidase subunit 7A2)
- COX7B (cytochrome c oxidase subunit 7B)
- CTRB2 (chymotrypsinogen B2)
- DMAC2 (distal membrane arm assembly component 2)
- DUSP1 (dual specificity phosphatase 1)
- EID1 (EP300 interacting inhibitor of differentiation 1)
- GABBR1 (gamma-aminobutyric acid type B receptor subunit 1)
- GGTLC1 (gamma-glutamyltransferase light chain 1)
- GP9 (glycoprotein IX platelet)
- GRM4 (glutamate metabotropic receptor 4)
- H2AC11 (H2A clustered histone 11)
- HLTF (helicase like transcription factor)
- HMBS (hydroxymethylbilane synthase)
- IFNA2 (interferon alpha 2)
- IL16 (interleukin 16)
- IMPDH1 (inosine monophosphate dehydrogenase 1)
- IMPG1 (interphotoreceptor matrix proteoglycan 1)
- ITIH4 (inter-alpha-trypsin inhibitor heavy chain 4)
- KCND3 (potassium voltage-gated channel subfamily D member 3)
- KCNK5 (potassium two pore domain channel subfamily K member 5)
- KPLCE (KPRP N-terminal and LCE C-terminal like protein)
- LHCGR (luteinizing hormone/choriogonadotropin receptor)
- MELK (maternal embryonic leucine zipper kinase)
- NPM1 (nucleophosmin 1)
- NPR2 (natriuretic peptide receptor 2)
- OGT (O-linked N-acetylglucosamine (GlcNAc) transferase)
- PGGT1B (protein geranylgeranyltransferase type I subunit beta)
- PGRMC1 (progesterone receptor membrane component 1)
- PHC1 (polyhomeotic homolog 1)
- PRKCI (protein kinase C iota)
- PTPRC (protein tyrosine phosphatase receptor type C)
- PVR (PVR cell adhesion molecule)
- SEC61A2 (SEC61 translocon subunit alpha 2)
- SIGLEC8 (sialic acid binding Ig like lectin 8)
- SNTB2 (syntrophin beta 2)
- SPICE1 (spindle and centriole associated protein 1)
- SULT1E1 (sulfotransferase family 1E member 1)
- TBC1D16 (TBC1 domain family member 16)
- TEAD3 (TEA domain transcription factor 3)
- TOMM70 (translocase of outer mitochondrial membrane 70)
- XBP1 (X-box binding protein 1)
- ZNF783 (zinc finger protein 783)
- ZNF79 (zinc finger protein 79)
- ZNF862 (zinc finger protein 862)
- ZNHIT3 (zinc finger HIT-type containing 3)
- ZNHIT6 (zinc finger HIT-type containing 6)
- ZWILCH (zwilch kinetochore protein)
